# MYC MYC  VS WT MOUSE GSE55272 CREEDSID GENE 1820 DOWN

Organism: Mus musculus (genes given as human orthologs)
Source: ChEA3 benchmark signatures
Content: genes that go down after a single transcription factor is knocked out, knocked down or overexpressed (GEO study)

Genes (189):
ONECUT1, COBL, SYNE4, SLC11A2, CUX2, XIRP2, IGFBP1, BNC2, LY75, PDIA5, SNORA16A, MID1, TMPRSS2, MT2A, SLC39A7, B3GALT1, MALAT1, B4GALT1, FMO4, ANKRD2, CHRM3, ISYNA1, ATP6V0D2, DNAJC12, SDF2L1,
SAA1, SLC13A3, CLP1, SOCS2, IL1RN, HSPA13, SHISA5, MVD, LPIN1, MMP7, ATP11A, ATP2A1, FABP3, ACTA1, NIPAL1, CD14, SYT12, ACTN2, ADGB, CLCA2, IL13RA1, ORM1, TPM2, MVK, KCNT2,
ACSL3, NUDT10, PNPLA3, ALOX15, GREM2, CLCA1, CYP17A1, TXLNB, GABRP, HABP2, SNORA65, MUC6, TGM1, TNNT3, SLC13A5, MFAP5, RANGRF, SNORA74A, CCDC149, SAA2, GAS6, LRG1, BHLHA15, FNDC3B, FMO3,
LBP, CD69, CYB561, CISH, DAPL1, LSS, CYP2S1, HP, ELF3, CYP51A1, DERL3, ALPK1, HMGCR, KRT19, MTMR11, PCSK9, GFPT1, SLPI, IGHG3, SLC25A19, HMGCS1, CD302, SULT1E1, FGA, MMD2,
NIBAN2, ABRA, ARHGEF26, TIPARP, SNORA73A, ACP3, MUCL1, MT1A, DMBT1, MIR505, MYH1, ORM2, SLC37A1, ST6GAL1, SNORA3A, PRG4, TMOD4, MYOT, GAN, SQLE, FABP5, MB, TSPYL2, CPNE8, REG3G,
TNNC2, ALDH3B2, IGKC, SGCG, H19, TIFA, ARHGAP20, MYH4, IGHM, IL1R1, SLC35B3, SCARA5, SERPINA10, FAM81A, MYBPC1, RCAN2, ITIH3, SLC39A14, IGKJ1, FASN, MUC1, PCOLCE2, CHRNA4, CKMT2, CRELD2,
ADGRG7, STK38L, OSGIN1, RAPH1, CXCL14, CERKL, CXCL1, GPR52, PLA2G7, RBP1, SLC1A4, SPRR2B, LRIG1, APCS, SMPD3, OSMR, SLC41A2, STEAP4, MPPED2, MYL1, SFRP1, SAA3P, TRDN, ADAM23, TNNI2,
B4GALNT2, LCN2, FGL1, TFF3, PRTN3, ESR1, CASQ1, KLHL41, RPAP3, ACACA, SNORA73B, MYH2, IDI1, THEMIS
